# RIPK1 knockdown 96h HCC515

Organism: Homo sapiens
Source: Enrichr library L1000 Kinase and GPCR Perturbations
Set type: genes differentially expressed after knockdown, knockout, mutation or overexpression of the named gene
Resource: https://clue.io/

Up-regulated or higher (300):
AAK1, ABCA5, ABCB9, ACOT8, ACSL6, ADGRB3, ADRB2, ADTRP, AFM, ALDOB, ALDOC, AMFR, AMPD3, ANAPC10, AP4E1, AP5S1, ARB2A, ARFGAP1, ARHGEF15, ARID3B, ARMCX5, ASCL3, ATP2B4, ATP6AP2, ATP6V0E2,
B3GNT2, BAG5, BLCAP, BLZF1, BRIP1, C10orf88, C8orf44, CALM2, CCR10, CDC27, CDK7, CDKAL1, CDKL3, CDKN1A, CDKN2AIP, CFAP45, CHRNA10, CLCNKB, CLDN16, CLEC7A, CNN2, CNOT4, CNTLN, COL4A4, COPS2,
COQ2, CPLX2, CPN2, CRY2, CT55, CTNNAL1, CUEDC1, CUTA, CYP2C9, DDC, DKK4, DLG2, DMXL2, DNAJB9, DNMT3L, DOCK3, DOP1A, DPY19L2P2, DRC8, DUX4L8, DYNC1I1, DYRK1A, DZANK1, EFCAB11, EFNB1,
ELF5, EMC7, ENOX2, EP400, ERMP1, FABP2, FAM182B, FAS, FGF4, FHIT, FOXN1, FRMD4A, FRYL, FSHB, GAGE1, GFRA3, GLOD4, GLRX2, GNL3LP1, GOLGA2P5, GPR32, GRB10, GRPEL1, GULP1, GYPB,
GYPE, H4C8, HABP4, HDAC11, HECTD4, HILPDA, HIPK1, HNRNPD, HNRNPH2, HOXB13, HSD3B1, HSPA14, HSPA1A, HSPG2, HTR2C, HUNK, HYDIN, IBA57, IER5, IFT81, IL25, ITGAL, JRK, KCNJ13, KDM4C,
KDM5A, KDSR, KHDC4, KIAA1654, KIF5A, KLHL9, KMT2A, KRT32, KRT37, LARP1, LARP4B, LCMT2, LCP1, LECT2, LINC02249, LOC100506162, LOC1720, LYN, MARCHF5, MARCHF7, MAST1, MCCC1, MCFD2, MIA2, MINDY2,
MINDY3, MKRN3, MLLT10, MMRN2, MNS1, MOCS3, MRPL33, MSANTD2, MSRA, MST1L, MYH15, MYH7B, MYL10, MYLK3, NAALAD2, NECAB2, NGFR, NMB, NMD3, NME5, NOP14, NOP14-AS1, NOTCH3, NPRL3, NRDE2,
NUDT13, NUP153, OGFR, OPN1SW, OR12D2, OR5I1, OSBP2, PACRG, PAPPA2, PCSK2, PDIA5, PDK2, PECR, PER3, PGAM1, PGCKA1, PHC3, PHF20, PHF24, PIERCE1, PIP4K2B, PITPNA, PKD1P1, PLAG1, PNPLA2,
POU4F2, POU4F3, PPID, PPP2CA, PPP2R1B, PPP2R5B, PRKAA2, PRKCB, PRPF18, PRSS23, PRX, PTP4A1, RAB11FIP1, RAB5A, RAB9BP1, RAD17, RADX, RANBP6, RAX, RBM26, RCL1, RELB, RGS12, RGS16, RIOX2,
RNASE3, RNF6, RPL23A, RPL26, RPL30, RPP38, RPS13, RREB1, RSU1, S1PR1, SAFB, SAP30, SCFD1, SCN11A, SCN3B, SEC23B, SERPINA4, SETD5, SIAH1, SIRT1, SKAP1, SLC12A1, SLC16A10, SLC25A14, SLC2A9,
SLC39A14, SLC5A12, SLC7A6, SNAPC3, SOCS5, SPATA2, SPTLC1, SPTLC3, SREK1, SSX7, STK24, STXBP1, SV2B, TASOR2, TBC1D30, TBKBP1, TBX21, TBXA2R, TG, TM9SF2, TMEM140, TMEM63A, TNFRSF14, TPT1, TRAF2,
TRIM10, TRIM37, TRIM46, TRIM52, TRPM6, TTLL5, UBE2K, UFL1, UMOD, UPF3B, UQCRFS1, VEZF1, VPS13D, VPS4B, WDR5B, YAF2, YBX1, ZFAND5, ZFP2, ZFP36L1, ZFP64, ZNF493, ZNF518A, ZNF749, ZZZ3

Down-regulated or lower (300):
ABCB8, ABCC8, ACSM1, ACTR1A, ADGRE3, ADGRG3, ADM2, AIRIM, ALX4, APOBEC2, ARHGAP1, ARHGDIB, ARMC7, ARMCX4, ASIP, ATP2A3, ATP6AP1, ATXN3, ATXN7L1, AZGP1P1, BCL2L11, BEND5, BIRC5, C11ORF48, C13ORF41,
CABYR, CACNA1G, CACNG5, CAMSAP2, CAND1, CAPN10, CCL7, CCR6, CCT8L2, CD1A, CD79B, CDCA8, CDKL5, CEACAM21, CENPB, CENPM, CERS6, CHRM4, CHRNE, CHRNG, CIAO1, CIITA, CLDN11, CLDN5, CMA1,
CNGA3, COPS7A, COPS7B, COX10, CPAP, CPS1, CRELD1, CRYBA4, CRYM, CUX1, CYTH3, DCAF6, DDX47, DENND1B, DHODH, DIO2, DNAH2, DOCK9, DRICH1, DUSP13B, DUSP21, E2F1, EPHA5, ESPL1, EXOSC2,
F7, FAABTP, FAM13C, FAM168B, FAM204A, FAR2, FASTK, FBXO24, FCAR, FCGR1BP, FGF18, FHL3, FKBP15, FOXN3-AS2, FTCD, GABRA4, GADD45G, GALR1, GDF15, GLP2R, GMEB1, GNB1L, GNG13, GNGT1, GNRH2,
GPR107, GPSM2, GPX5, GRIA4, GRIN2B, GRM7, GSN-AS1, GYS2, H2AC15, H2BC3, HACL2, HAMP, HJURP, HLA-DOA, HNF1A, HPSE, HTRA2, HUS1, HYAL2, ICOSLG, IGHG1, INTS5, ISOC2, ITPKB, JAK3,
KAT6A, KAT7, KCNAB3, KCNC3, KCNJ9, KCNV2, KDM4D, KIF1C, KIR2DL1, KIR2DL4, KLF15, KLHL22, KLHL41, KLK14, KRT19P2, KRT24, LANCL2, LDB3, LILRA5, LINC00652, LLGL1, LLPH, LMTK2, LOC100131510, LOC100507397,
LOC57399, LOC81691, LPCAT3, LRRC41, MAP3K10, MAST2, MCF2L-AS1, MEA1, METTL22, MMUT, MORC1, MORC3, MPHOSPH10, MPL, MR1, MRAS, MRC2, MRPL58, MRPS14, MSH4, MYL3, NAB1, NABP2, NCAPH2, NCOR2,
NDUFA9, NFATC1, NMT1, NOL6, NOX3, NPHP1, NR2E1, NRP2, OCM2, OPA1, OPRM1, OR12D3, OR2H1, OR2S2, OR3A2, OVOL1, PATZ1, PCDHA2, PDE3A, PDE4D, PDLIM7, PDX1, PF4V1, PFKFB4, PGK2,
PHLDB1, PITX3, PLAUR, PLEKHB2, PLXDC1, PRDM5, PRKCD, PRORP, PSG6, PSG9, PSME2, PTPN1, PTPN2, PTPRJ, PUF60, PVT1, RAB26, RAB3D, RAB40C, RABGGTA, RAC3, RAD51B, RAD54L, RAD54L2, RAI1,
RAPGEF1, RBMS2, RBPJL, RFPL3S, RGCC, RHBDD3, RHBDF2, RHO, RNF17, RNF19A, RNLS, ROM1, RPS14, SAMD4B, SAP130, SCAND1, SCN5A, SDC1, SDHAF3, SFT2D2, SHC1, SHMT2, SIGLEC7, SKA1, SLC15A3,
SLC19A1, SLC19A4P, SLC5A2, SLC7A4, SLC8A1, SMARCD1, SMIM2, SOCS3, SORCS3, SP4, SPATA31F2P, SPATA6L, SPOUT1, SPTB, SRPX2, SSTR1, SSX1, STK16, STXBP6, TACR1, TAS2R3, TAT, TCP1, TCP11L1, TFAM,
THBS4, THSD4, TIMELESS, TIMM10, TLL2, TMOD1, TNK2, TNNI2, TNPO2, TRAIP, TREX1, TRH, TRPC7, TTC38, TUT1, WASHC4, WDR74, ZC3H7B, ZNF136, ZNF174, ZNF250, ZNF35, ZNF507, ZNF771, ZNF79
